THEM6
Homo sapiens, Harmonizome dataset CM4AI KOLF21J CRISPRi Gene Perturbation Atlas

thioesterase superfamily member 6.  (NCBI Entrez Gene Database, 51337)

Set type: gene perturbation
Association: gene-gene perturbation associations by differential expression of gene A following perturbation of gene B
Measurement: gene expression by RNA-seq

Increased expression (213):
ZNF503, ARHGAP36, FAM156B, OLIG1, GABRA4, PTGFR, TNFRSF4, HCST, TDRD6, CD69, PAX9, TKTL1, CDH5, GPR162, DUXB, RSPH6A, HORMAD2, PGBDF, DDO, OR10A6, OSR2, OC90, OR5V1, EVPL, STAP1,
EMCN, KRTAP12-2, SOST, NPR3, ASCL5, MROH2A, POPDC2, RTP3, KCNU1, SPINK14, KRT72, B3GNT8, ATOH7, OR4D9, OVCH1, GYS2, MAS1, LOC105378220, GPRC5A, MYMK, GBP4, ALX4, FMO2, TRIM31, SMPX,
WDR64, KCND3, C9, ATP2B3, ALDOB, OGA, SEPTIN12, GARIN1A, CFAP157, TEKTIP1, RTL5, DNAAF8, SPACA9, PLAAT2, CPHXL2, S100G, GJD2, LGALS7B, ARL5C, OASL, OR5H2, RLBP1, ATP13A5, PRB1, UCP2,
MS4A6E, CLEC3A, SP140, MYH13, TPTE, CENPC, IL5, SCRT1, TMEM235, PTP4A1, SLC22A25, IDO2, TMPRSS11F, IFITM10, MAGED4B, OR56A3, MAB21L3, FIBIN, TBXA2R, ODF1, CSNK1A1L, CLRN2, OPTC, RSAD2, MGP,
ENTPD3, AKR1B15, LRRC4B, DAPL1, EBLN1, F2RL2, B4GALNT2, HPX, MEIS1, VAV1, FAM177B, NPFFR1, NR5A1, TIGD3, SCNN1D, PDE7A, CTSO, OR9A4, HHATL, CNR2, PCDHGA7, GALNT15, LY6G6C, GRAPL, SZT2,
BIN2, SEZ6L, CIB4, C4BPA, CFP, PTPN7, ALLC, ST18, PTPN20, LAMP3, HLA-DQA1, PIK3C2G, WNT2, PHOSPHO1, SLC17A8, MUCL1, IL18RAP, RORC, RAB39B, C22orf31, GALNTL5, COL6A5, NUTM2B, FBXO40, POU3F2,
ABCA10, ZFP57, RHEBL1, MND1, ARL13B, ATP6V1D, POLR2C, DYNLRB1, PLN, MYORG, RUNDC3B, SNX22, SALL3, UNC45A, CD160, FBXL5, VN1R1, TNMD, RPL7A, ZCCHC24, HHIP, NOSIP, ETV5, METTL23, TCTN1,
CYBA, AFF4, ICAM5, PABPC1, HENMT1, SIK1, ADAM22, KRT8, BRMS1, MAPK8IP1, LIPI, IMP3, MARCHF8, DYNLT2, TMEM50B, YWHAB, SDE2, MANSC4, SLC25A20, UBE2QL1, RRM2, UBE2M, RPL27A, CCT5, TRAPPC6B,
ZNF583, MRPL21, KLHL42, LTBP2, GARIN2, DENND6B, ZNF491, BMX, LCP2, INHA, COL18A1, HCLS1, PRSS23

Decreased expression (101):
CHST1 RHPN1 RAMP1 ZNF599 ZNF485 C11orf71 GSG1L C16orf54 ZNF619 MTG1 SPATA12 RTL4 NGDN TFAP4 PIP5K1A COMMD3 SLC14A1 KLHDC8B DEGS2 LHX1 F5 FXYD3 GPR35 TERB1 SPAAR
NRG2 MAP3K4-AS1 ERAS KIAA1755 AKR1C3 ADH6 MPL RASSF6 SPX NMUR1 GIP AKAP3 POU5F2 CYP3A43 GPNMB LRRC8C-DT GDPD3 DCLK3 FBP1 SLC6A17 CDKN2AIP ZEB1 CD53 ITGB7 ZNF750
CLEC4A CERS3 COL11A2 DKKL1 MTFMT GAS7 SPTLC3 DCTN2 HADHA SHB TULP2 TECTA CABP1 ZNF641 OAZ2 MED10 BST1 CACNA1D SLC4A2 COQ7 BDH2 UBOX5 SNX32 SPTAN1 YY1AP1
MINK1 RFTN2 DMXL2 SLC25A33 MYO18B INSYN2B TSHZ3 BANK1 TMTC4 PAK1 ZNF512 DDX41 CSMD2 RDM1 QRFPR PLSCR2 RNF128 ID4 RGL3 TMEM213 PYDC1 TM6SF2 SPINK5 PRMT9 SCAF4
U2AF2
